Organism: Homo sapiens
Source: KnockTF
Method: differential expression after knockdown or knockout of a transcription factor or cofactor; direction is not given

Most changed genes, in the source's order (500):
IGFBP7, TMCO1, ELAPOR1, CDK6, LAMC1, DEFB1, MT1E, GOLT1B, H2AC6, CCT5, TSLIG3A, CHPF, AKR1C3, MT2A, ENG, SLC2A3, CCND1, HTRA1, ARPC3, RAET1G, NOL4L, LRRK1, TRPS1, TSPAN3, RNF149,
ALDH3A1, DLEU2, LOC284751, EFHC2, CYB561A3, LCE3B, CES1, PDGFRB, PIR, AGTR2, KLF4, GFUS, EIF2S2, HEG1, FYCO1, KRTAP19-5, ARHGAP18, LY6E, SFXN1, KRT17, SPTY2D1, SLC35B1, GEMIN5, RGS16, PCOLCE2,
ITGAD, CREB3L2, WDFY1, FUT1, OR1L8, ASNS, RNF130, HBA2, H1-2, PLEKHG4, MAMDC2, HDAC4, WIPI1, CCN3, HACD1, TRDN, TM7SF3, CIRBP-AS1, CYP1B1, C1QTNF6, SURF4, CRYGA, CCDC54, EBI3, TGFBI,
MYBBP1A, GZMA, IFIT2, GFOD1, RNF141, GCN1, KRT10, APLP2, FCN1, METTL15, ACSBG1, METTL5, USP15, GULP1, HBA1, ZNF707, OTOP3, PSMC4, DUSP2, MCOLN2, MTF1, OR7G2, TMED9, CD59, ZNF619,
BGLAP, BIN3-IT1, CLCA2, KLF2, NLRP3, PRSS22, L3HYPDH, PAFAH1B1, P3H1, BANK1, KRT86, TAX1BP3, ZNF557, IDNK, CTSC, RASA2, IL27RA, CYCS, CLDN5, TSN, DMBT1, DLEU2L, LAMP1, C1orf162, RASEF,
HAPLN3, CRYBA1, TMEM106B, ENO3, MT1A, SQLE, H4C12, OR7G3, NXT2, PLPP6, CREG2, DLG5, NFIX, ELOF1, H2BC12, IDI1, DHRS2, ALG1, CPLX1, RERG, GARS1, DNER, HS3ST3A1, LRP11, KRTAP5-3,
NAPA, QPCTL, PLGLB1, PRAMEF8, MEGF11, DNHD1, EQTN, USF3, PDK4, PHLDB3, PANX2, SRD5A2, PLXNA2, LINC00303, EIF4EBP1, NMD3, KIR2DL1, GDF2, ZBTB20, TECTB, PRSS3, COA6, PTP4A1, PES1, CCT6B,
KRT16, GTF2H4, USP38, OLFML2B, GABRR2, MYOM1, PDE6B, USP40, RNF31, ZNF562, CLDN12, LPIN1, PIGS, TMCO2, RBM38, TNNC1, LYSMD2, CRYGB, RHOQ, IPO13, PCDHB8, HEXA, ZNF660, MRAP, RPS27L,
PRMT8, PCDH19, FUOM, RHBG, ID2, VANGL1, MIXL1, MPHOSPH10, ADAM8, PHF10, MAP1LC3B, NOSIP, CRTAP, SLC25A22, TMEM117, AARSD1, ZNF69, C20orf144, LAMB3, MAP3K9, PLEKHH1, GUSBP15, LRRFIP1, SLC3A2, SLC35A1,
VPREB3, TMEM109, MRPL36, PRND, INGX, GPAA1, KIF3A, ATCAY, WFDC13, H2BC5, MT1G, SOX8, ITPR1, KCNIP2, FOXD4L1, DAAM2, GPR150, STARD8, OR10A3, KSR2, MKRN1, EAF1, GDF1, FOXP3, PLPP5,
MORF4, SET, FREM1, GPR18, HLA-DRB1, LRCH2, YY2, BPNT1, PLCZ1, MON1A, TNMD, LYG2, GHR, ATP10A, TXNDC12, SSUH2, MDFIC, DIP2C-AS1, GP2, PI16, PNMA3, EPHX2, KDM8, ZNF433, FGFBP1,
MDN1, MPC1, HOMER1, SLC35G1, OR2AK2, ARHGDIB, ZNF765, FAM81A, SLC2A6, RBBP8NL, FBXO42, KLHL24, ULK2, PPIC, VSIG4, CASP8, SOX17, CSAD, SLC7A13, OR6C76, ZNF35, AHRR, NFE2L2, SLC25A52, AMDHD2,
ZNF14, MVK, MRPL16, GRIK5, XKR4, C3orf18, SAMD11, MOS, OR2T1, ASIC5, CPEB4, OTUD6B, FNDC3A, ZCWPW1, NKX6-3, CDH13, LOC286467, CFAP126, PLD4, FAM3A, HS3ST5, H2BC8, TBCC, ADPRH, KLHDC8A,
PHLDA2, ZNF419, EPHA7, ESCO2, UPP2, KISS1R, SLC26A4, SAP18, NMRK2, ZNF320, TXLNA, LMOD3, GNPTAB, XAGE5, KLHL10, MRPL24, SERPINE2, CATSPER2, EMSY, BICD2, XRCC2, OR2D3, HSPB8, NCOA2, SLC35B3,
ABCD1, SPSB2, SIX2, PLCD3, NT5E, FUT9, DYNLT3, COL27A1, CDC34, COL5A1, SLC10A5, OR2A2, GAS1, TOP1, CLIC5, OR4S2, MAPK12, PLK3, ITGBL1, SRM, LPXN, TAS2R16, IQCF1, UHMK1, CHRM4,
ANKRD20A1, G3BP1, GAS8-AS1, RAET1L, ZHX3, PGGHG, SGPL1, SNORD68, H4C5, CMTM5, BET1, PRDM8, CCDC22, TMPRSS9, CHML, TRIOBP, GLI4, CASP7, CCL13, XKR5, DRC9, HBQ1, ASPH, HACE1, RNASEH1,
OR5T1, PLCD4, HSD3B7, LINC01547, P2RX5, TBL1XR1, RAP1B, TIAM1, ELOVL2, ZP2, TANGO2, DYNLL2, ACADL, ZMAT3, CUTC, CCIN, CINP, TMEM134, RPL29, ZBTB3, SFXN2, PHEX, TRIM43, SATB1, THEM4,
MRPL17, CLCA4, GPRC5D, ADAM29, OR2L2, LRRC71, CFAP57, JPH4, CCR8, GP1BA, PREB, MDGA1, GPR61, CKAP4, PRG3, ARL15, LRFN2, GCA, PSMC5, SYCP3, MARK2, ZBTB7A, FJX1, MTNAP1, AGO4,
WASF2, SOD3, EPS8, PRAM1, USP31, DPY19L1, FKBP11, KRTAP4-7, BARX1, MTMR6, CRTC2, CAPN13, SPARC, SERPINA10, FRRS1L, ZNF271P, IFNA5, SNORD116-4, CLCN2, GAP43, TNKS, MSI2, SLC52A1, CST2, ETV1,
CNBD2, LSG1, RMDN1, ACTA2, ADAMTSL3, ELAC2, PCYT1B, GET1, CACNA1B, CHST13, OSTM1, GJA1, H3-3B, SH3YL1, OLFML3, ETF1, POLI, MIA, PCYT2, CA12, PFDN6, PRMT7, H2AC15, DLG1, EPB41

Perturbed factor: ZNF263 (DataSet_03_290)
